Rapamycin-60 mg/kg in CMC-Rat-Kidney-5d
Rattus norvegicus, Enrichr library DrugMatrix

Set type: genes differentially expressed in rat or human cells and tissues after a compound
Resource: https://ntp.niehs.nih.gov/drugmatrix/

Up-regulated or higher (432):
Tbca Crat Sod1 Rpl35a Mrps35 Scn4a Igfbp5 Atg12 Tpm2 Yrdc Psme1 Fgf9 Glyatl2 Smagp Pfdn1 Rsrc2 Tmem256 Sat2 Gucy1b2 Grpel1 Atf3 Mpdu1 Calm3 Zfp644 Tfrc
Rpl23 Sertad1 Pop5 Ndufb7 Icam2 Zfp330 Cmbl Cx3cl1 Sephs2 Rps6 Tyro3 Rela Use1 Tns1 Atp5mc2 Bola1 Gchfr Fbxw5 Uso1 Rpl10 Diaph1 Ttc1 Arl2bp Slc22a1 Cndp1
Ubl3 Dph3 Tagln Hao2 Rrp7a Cops4 Nme3 Rps19 Prss8 Txn1 Junb Klf6 Luc7l2 Spp2 Klk1b3 Golga4 Nherf1 Lgalsl Nme1 Hspa8 Pck1 Cpa3 Abcb6 Abhd8 Btg2
Cfap20 Mrps11 Mxd4 Btf3 Eif4a1 Mrps33 Hmgn1 Mgmt Sar1b Comt Dusp11 Vps51 Bnip3l Pts Rps20 Odc1 Usp33 Acly Slc25a45 Pecr Hdip1 Dus1l Uhrf2 Timm10b Msrb1
As3mt Eci3 Wfdc2 Pef1 Nedd8 Rpsa Cdipt Clk3 Rnf139 Rps15 Pacc1 Shank3 Pkig Irak1 Upb1 Snx2 Dhtkd1 Rps8 Xpo1 RGD1564906 Psmb7 Stard10 Rpp14 Cyb5a LOC685548
Gem Rhog Cox14 Fcgrt Calml4 Tmem134 Agxt2 Mrpl16 Vps25 Acy1 Rexo4 Bsg Decr1 Popdc2 Rps11 Babam2 Cggbp1 Rb1 Elovl1 Erlin1 Timm10 Ankrd10 Bacc1 Tfam Itpa
Acadvl Tff3 Sostdc1 Gsta3 Rbm22 Ephx2 Mrps12 Enpep Bpnt1 Inhbe Rpl39 Wls Gclc Nrep Ankrd13c Churc1 Mfn2 Acat1 Glod5 Fbln5 Ppp1r1b Ggh Ndufa10l1 Trappc13 Echdc2
Bex3 Cfl1 Hadh Cand1 Rgs2 Bles03 Mrpl53 Psat1 Ctsf Pxmp2 Shmt2 Ndufa3 Defb1 LOC103690178 Cops9 Ndufv2 Jun Atp5mf Bri3 Pnpla2 Zfp36 Wdr18 Clic5 Arf4 Ube2j2
Tpt1 Tdrd3 Ccn2 Rps17 Mif Rps10 Eef2 Coprs Coq3 Baz1b Sorbs1 Zfp36l1 Cnn3 Thnsl2 Ltbp4 Washc3 Nlgn2 Ndufb5 Id1 Pkp4 Ces1c Mrpl43 Vegfa Cib1 Mmp2
Slc25a30 Lsm5 Nme2 Gsta2 Rnasek Apcs Slc25a25 Nfib Txnip Selenof Mpst Pgam1 Nfe2l2 Sctr Dao Aadat Ssr2 Nob1 Trpm7 Nr2f6 Pnrc1 Acaa2 Dnaja2 Ier2 Hnrnpm
Son Ltap1 Sik1 Acp2 Dusp5 Mrpl30 Rbm18 Rhoc Glul Clk4 Mrpl15 Rps3a Gc Fos G6pc1 Hrg Fth1 Ugdh Ifrd1 Yipf1 Ndufa5 LOC302085 Atp5mc1 Uty Arl1
Psma6 Ppp2ca Cul3 Mdh2 Anpep G0s2 C18h18orf32 Rab29 Pld2 Rarres2 Psmc2 Mrpl21 Gstp1 Macrod1 Cog2 Hmga2 Lamtor2 Haao Dram2 Zfp36l2 Rpl12 Hprt1 HIST1H4B Nptxr Rnaset2
Adora3 Oxa1l Sgta Chchd3 Slc25a4 Sdf4 Ldhal1 Mtarc2 Pgcka1 Acsm2 Cyp51 Tgoln2 Rbis C5h1orf210 Rbbp7 Ung Plekha1 Rnpep Ndfip1 Abhd14a Ppfibp1 Hspe1 Rnf7 Cebpd Ezr
Slc40a1 Med20 Lamp1 Tacr1 Ddc L3hypdh Park7 Adamts1 Rreb1 Dennd6a Bbs2 Bag3 Urod Chmp5 Bckdhb Eif3h Atp1b1 Ncbp1 Cops6 Pgls Fahd2a Ntmt1 Gdi2 Mgp Mrpl42
Ing4 Serf2 Auh Tmem252 Ptcd3 Atp6v1f Naxd Timm13 Acss2 Depp1 Tbce Pfdn5 Mrps23 Tle5 Mrps30 Hypk Ccl6 Fmc1 Scoc Ogfrl1 Mpp1 Mtmr11 Nat8f3 Tm9sf2 Fxyd2
Pah Mrps5 Zfp707l1 Cdip1 Emc10 Cd99l2 Gpx3 Ankrd37 Dpcd Nudt16l1 Anxa1 Selenoh Rmnd5a Wdr11 Uqcrh Cdc5l Camk2n1 Gadd45a Psmb3 Igfbp3 Perp Eif5 Ctsh Kank1 Rpl32
Aldh6a1 Cbs Per1 Bcr Acadm Cela1 Acaa1b Skic8 Tmed10 Wbp2 Tubb4b Mrps25 Pbld1 Cycs Ppp1r1a Acadl Utp3 RGD1561181 Eef1b2 Ethe1 Rbp1 Serbp1 Tarbp2 Cdo1 Dnajc15
Dohh Mrpl32 Tagln2 Oplah Mrpl28 Crb3 Cryz

Down-regulated or lower (168):
Abhd17c Acp5 Acta2 Ak3 Akr1a1 Akr7a3 Anapc2 Apoe Atp1b3 Atp5mc3 Atp5pb Atp6ap2 Atp6v1a Atp6v1c1 Bach1 Bckdk Btbd2 Bzw1 C1qbp Calb1 Canx Cd63 Cdc42 Ciapin1 Cisd1
Cltrn Coa5 Comtd1 Copa Copz1 Cotl1 Cox5a Crtap Ctbp1 Cxxc5 Cyp2e1 Dapk1 Dcxr Ddx6 Degs1 Dek Dgkg Dhrs11 Dio1 Dnajb6 Dpp7 Dstn Echs1 Eif4g2 Emc3
Epcam Eps8 Etfb Fahd1 Fam120a Fmo1 Gatm Gclm Gda Gfm1 Gk Glmp Glyr1 Grhpr Gstt3 Guk1 Hadhb Hexa Hnmt Hspa5 Iah1 Ibsp Idh3g Igsf11 Ip6k1
Itm2c Kcna2 Ldha Lrp2 Lrpap1 Mag Mat2b Mesd Micos10 Mrfap1 Mrps16 Mrps24 Msmo1 Mtch2 Ndrg1 Ndufaf8 Ndufs7 Nedd4 Nit1 Npc2 Nudt4 Orai1 P4hb Pacsin2 Palm2akap2
Pdia3 Pex13 Pgap6 Pgk1 Plekhb2 Pllp Plpp3 Ppp1cc Ppp2r1b Prdx2 Prph Psma2 Psmg1 Ptgds Pttg1ip Pyroxd2 Rab11b Ren Rnf10 Rnls Rraga RT1-Da S100a1 S100b Sdcbp
Sdhb Sdhd Selenop Septin4 Serp1 Sert1 Slc17a5 Slc19a1 Slc22a2 Slc25a10 Slc25a3 Slc27a2 Slc38a3 Slc3a1 Slc4a4 Slc6a18 Slc6a8 Smad5 Smpd1 Snx3 Snx5 Snx6 Sparc Spp1 Sptbn1
Stat3 Sult1c2a Sumo3 Taldo1 Tln1 Tmbim6 Tmem50b Tmem51 Tnc Tpm4 Trappc6a Tsc22d1 Ube2b Ube2z Umod Vdac2 Vps29 Wsb2
